Organism: Homo sapiens
Source: Enrichr library LINCS L1000 Chem Pert
Set type: genes differentially expressed after treatment with a drug or compound
Resource: https://clue.io/

Up-regulated or higher (29):
ADGRE5, AKT1, ARL4D, ARTN, ATN1, ATP6V0C, BLOC1S1, C2orf68, CASP6, CCNA2, CD6, CDKN2D, CNOT6, DHRS2, DPYSL4, EGFR, GYS1, H4C4, HESX1, MAN2B1, MAP2K2, MEIS3P1, MKNK1, MTMR7, NBR1,
NCR3, NET1, SUGCT, ZSWIM1

Down-regulated or lower (32):
ABR ADGRA2 ADGRE3 AMD1 ANKRD36BP2 APAF1 BAHCC1 CADM4 CAPG CAT CCZ1 CHRNA5 DMP1 EED ENDOU FOLH1 GABRG2 GPATCH3 ID3 ID4 IFNA14 IL16 KIFBP LYRM1 MVB12B
MYL9 NOS2 OXCT1 STAT5B TAF4 TFDP1 TIMM17B

Gene set: CPC019 VCAP 24H-wortmannin-10.0
